Set: Doxycycline (monohydrate)_SNU-423
Species: Homo sapiens
Database: Harmonizome dataset Tahoe Therapeutics Tahoe 100M Perturbation Atlas
Description: Doxycycline (monohydrate) perturbation in SNU-423 cell line (Tahoe Therapeutics)
Set type: drug perturbation
Association: gene-drug perturbation associations by differential expression of gene following drug perturbation
Measurement: gene expression by RNA-seq

Increased expression (100):
- SOD2 (superoxide dismutase 2)
- FTH1 (ferritin heavy chain 1)
- VCAN (versican)
- IGFBP3 (insulin like growth factor binding protein 3)
- UBE2E2 (ubiquitin conjugating enzyme E2 E2)
- COL6A3 (collagen type VI alpha 3 chain)
- CADM1 (cell adhesion molecule 1)
- EXT1 (exostosin glycosyltransferase 1)
- ZFAND3 (zinc finger AN1-type containing 3)
- GLIS3 (GLIS family zinc finger 3)
- CDH13 (cadherin 13)
- ABCA1 (ATP binding cassette subfamily A member 1)
- FN1 (fibronectin 1)
- GRIN2A (glutamate ionotropic receptor NMDA type subunit 2A)
- ATP13A3 (ATPase 13A3)
- FNDC3B (fibronectin type III domain containing 3B)
- ANKS1B (ankyrin repeat and sterile alpha motif domain containing 1B)
- AKT3 (AKT serine/threonine kinase 3)
- CCBE1 (collagen and calcium binding EGF domains 1)
- DENND5A (DENN domain containing 5A)
- LPP (LIM domain containing preferred translocation partner in lipoma)
- HSPA5 (heat shock protein family A (Hsp70) member 5)
- DIAPH2 (diaphanous related formin 2)
- PAPPA (pappalysin 1)
- RAI14 (retinoic acid induced 14)
- QKI (QKI, KH domain containing RNA binding)
- TSC22D2 (TSC22 domain family member 2)
- NHS (NHS actin remodeling regulator)
- KCNMA1 (potassium calcium-activated channel subfamily M alpha 1)
- PTPRK (protein tyrosine phosphatase receptor type K)
- PTK2 (protein tyrosine kinase 2)
- SCD (stearoyl-CoA desaturase)
- MAGI2 (membrane associated guanylate kinase, WW and PDZ domain containing 2)
- TULP4 (TUB like protein 4)
- EPS8 (EGFR pathway substrate 8, signaling adaptor)
- CNTN6 (contactin 6)
- INHBA (inhibin subunit beta A)
- PRKG1 (protein kinase cGMP-dependent 1)
- HMGA2 (high mobility group AT-hook 2)
- PALM2AKAP2 (PALM2 and AKAP2 fusion)
- PHLDA1 (pleckstrin homology like domain family A member 1)
- FRMPD4 (FERM and PDZ domain containing 4)
- IQCJ-SCHIP1 (IQCJ-SCHIP1 readthrough)
- FRMD4A (FERM domain containing 4A)
- SUPT3H (SPT3 homolog, SAGA and STAGA complex component)
- PARD3 (par-3 family cell polarity regulator)
- IMMP2L (inner mitochondrial membrane peptidase subunit 2)
- CTSC (cathepsin C)
- IRAK2 (interleukin 1 receptor associated kinase 2)
- SEMA5A (semaphorin 5A)
- USP3 (ubiquitin specific peptidase 3)
- MBNL1 (muscleblind like splicing regulator 1)
- ROBO1 (roundabout guidance receptor 1)
- IGF1R (insulin like growth factor 1 receptor)
- PRR16 (proline rich 16)
- NR3C1 (nuclear receptor subfamily 3 group C member 1)
- USP9X (ubiquitin specific peptidase 9 X-linked)
- PAG1 (phosphoprotein membrane anchor with glycosphingolipid microdomains 1)
- WAC (WW domain containing adaptor with coiled-coil)
- DNER (delta/notch like EGF repeat containing)
- PCCA (propionyl-CoA carboxylase subunit alpha)
- NR3C2 (nuclear receptor subfamily 3 group C member 2)
- MAML2 (mastermind like transcriptional coactivator 2)
- TBL1XR1 (TBL1X/Y related 1)
- IL6 (interleukin 6)
- BNC2 (basonuclin zinc finger protein 2)
- SKIL (SKI like proto-oncogene)
- SAMD3 (sterile alpha motif domain containing 3)
- KCNIP4 (potassium voltage-gated channel interacting protein 4)
- TRRAP (transformation/transcription domain associated protein)
- CAMK1D (calcium/calmodulin dependent protein kinase ID)
- TFG (trafficking from ER to golgi regulator)
- EDIL3 (EGF like and discoidin domains 3)
- SPDYA (speedy/RINGO cell cycle regulator family member A)
- ITPR1 (inositol 1,4,5-trisphosphate receptor type 1)
- PRKD3 (protein kinase D3)
- SRSF3 (serine and arginine rich splicing factor 3)
- UBE2E1 (ubiquitin conjugating enzyme E2 E1)
- CPEB2 (cytoplasmic polyadenylation element binding protein 2)
- RYK (receptor like tyrosine kinase)
- COL5A1 (collagen type V alpha 1 chain)
- TENM2 (teneurin transmembrane protein 2)
- HPCAL1 (hippocalcin like 1)
- ANKRD11 (ankyrin repeat domain 11)
- HMGA1 (high mobility group AT-hook 1)
- MAP4K3 (mitogen-activated protein kinase kinase kinase kinase 3)
- STRN3 (striatin 3)
- TPM1 (tropomyosin 1)
- ABR (ABR activator of RhoGEF and GTPase)
- GRB10 (growth factor receptor bound protein 10)
- ABTB2 (ankyrin repeat and BTB domain containing 2)
- DSE (dermatan sulfate epimerase)
- KDM6A (lysine demethylase 6A)
- LIF (LIF interleukin 6 family cytokine)
- COL6A1 (collagen type VI alpha 1 chain)
- ADAMTS12 (ADAM metallopeptidase with thrombospondin type 1 motif 12)
- PPP4R4 (protein phosphatase 4 regulatory subunit 4)
- ADAM12 (ADAM metallopeptidase domain 12)
- CLMP (CXADR like cell adhesion molecule)
- CTBP2 (C-terminal binding protein 2)

Decreased expression (100):
- GAPDH (glyceraldehyde-3-phosphate dehydrogenase)
- VIM (vimentin)
- NAMPT (nicotinamide phosphoribosyltransferase)
- SPARC (secreted protein acidic and cysteine rich)
- MT2A (metallothionein 2A)
- RPS6 (ribosomal protein S6)
- HSP90AB1 (heat shock protein 90 alpha family class B member 1)
- HLA-B (major histocompatibility complex, class I, B)
- CD44 (CD44 molecule (IN blood group))
- MYH9 (myosin heavy chain 9)
- STAT1 (signal transducer and activator of transcription 1)
- RPS2 (ribosomal protein S2)
- STC1 (stanniocalcin 1)
- DCBLD2 (discoidin, CUB and LCCL domain containing 2)
- IFIT3 (interferon induced protein with tetratricopeptide repeats 3)
- HSP90B1 (heat shock protein 90 beta family member 1)
- NPM1 (nucleophosmin 1)
- RPS3 (ribosomal protein S3)
- NAP1L1 (nucleosome assembly protein 1 like 1)
- RPL26 (ribosomal protein L26)
- RPS12 (ribosomal protein S12)
- EIF1 (eukaryotic translation initiation factor 1)
- MARCKS (myristoylated alanine rich protein kinase C substrate)
- B2M (beta-2-microglobulin)
- FTL (ferritin light chain)
- RPS8 (ribosomal protein S8)
- PTMA (prothymosin alpha)
- MKI67 (marker of proliferation Ki-67)
- ADM (adrenomedullin)
- NDRG1 (N-myc downstream regulated 1)
- VEGFA (vascular endothelial growth factor A)
- RPL7 (ribosomal protein L7)
- ITGB1 (integrin subunit beta 1)
- GOLGA4 (golgin A4)
- TPT1 (tumor protein, translationally-controlled 1)
- CDCP1 (CUB domain containing protein 1)
- PABPC1 (poly(A) binding protein cytoplasmic 1)
- UBC (ubiquitin C)
- GBE1 (1,4-alpha-glucan branching enzyme 1)
- RPL19 (ribosomal protein L19)
- RPL11 (ribosomal protein L11)
- NAV2 (neuron navigator 2)
- RPLP2 (ribosomal protein lateral stalk subunit P2)
- OGA (O-GlcNAcase)
- MSN (moesin)
- TOP2A (DNA topoisomerase II alpha)
- PLOD2 (procollagen-lysine,2-oxoglutarate 5-dioxygenase 2)
- ARRDC3 (arrestin domain containing 3)
- RTN4 (reticulon 4)
- HNRNPA2B1 (heterogeneous nuclear ribonucleoprotein A2/B1)
- RPL9 (ribosomal protein L9)
- LRRFIP1 (LRR binding FLII interacting protein 1)
- NUCKS1 (nuclear casein kinase and cyclin dependent kinase substrate 1)
- BASP1 (brain abundant membrane attached signal protein 1)
- ARFGEF3 (ARFGEF family member 3)
- GOLGB1 (golgin B1)
- SFTPA2 (surfactant protein A2)
- RPL37A (ribosomal protein L37a)
- ELL2 (elongation factor for RNA polymerase II 2)
- RPS23 (ribosomal protein S23)
- LAMP2 (lysosome associated membrane protein 2)
- ANLN (anillin, actin binding protein)
- CTNNB1 (catenin beta 1)
- RPL36A (ribosomal protein L36a)
- SQSTM1 (sequestosome 1)
- DUSP5 (dual specificity phosphatase 5)
- AKAP12 (A-kinase anchoring protein 12)
- MORF4L2 (mortality factor 4 like 2)
- DSCAM (DS cell adhesion molecule)
- ANKRD12 (ankyrin repeat domain 12)
- CLTC (clathrin heavy chain)
- RPL23 (ribosomal protein L23)
- ZNF292 (zinc finger protein 292)
- RPL32 (ribosomal protein L32)
- TENT5A (terminal nucleotidyltransferase 5A)
- MXI1 (MAX interactor 1, dimerization protein)
- ERRFI1 (ERBB receptor feedback inhibitor 1)
- ICAM1 (intercellular adhesion molecule 1)
- ABL2 (ABL proto-oncogene 2, non-receptor tyrosine kinase)
- MYOF (myoferlin)
- RPL5 (ribosomal protein L5)
- PRRC2C (proline rich coiled-coil 2C)
- LDHA (lactate dehydrogenase A)
- RB1CC1 (RB1 inducible coiled-coil 1)
- RPL38 (ribosomal protein L38)
- TMSB10 (thymosin beta 10)
- SF3B2 (splicing factor 3b subunit 2)
- CANX (calnexin)
- RBM39 (RNA binding motif protein 39)
- ZBTB38 (zinc finger and BTB domain containing 38)
- IGFBP7 (insulin like growth factor binding protein 7)
- TMSB4X (thymosin beta 4 X-linked)
- VMP1 (vacuole membrane protein 1)
- CUL4B (cullin 4B)
- ENO1 (enolase 1)
- RPLP1 (ribosomal protein lateral stalk subunit P1)
- BNIP3 (BCL2 interacting protein 3)
- PKM (pyruvate kinase M1/2)
- SPTBN1 (spectrin beta, non-erythrocytic 1)
- RPL12 (ribosomal protein L12)
